# GSE131660 1 V 0 PIPERLONGUMINE HUMAN

Organism: Homo sapiens
Source: Enrichr library RummaGEO DrugPerturbations 2025
Set type: genes differentially expressed after treatment with a drug or compound
Resource: https://rummageo.com/

Up-regulated or higher (473):
AAK1, ABCB8, ABCC3, ABCF2-H2BK1, ABHD11, ABI3BP, ACOT7, ACTG1, ACTN1, ACTN4, ACVR1, ADARB1, ADGRG2, AFF2, AGPAT3, AGR2, AHCYL2, AHDC1, AKIRIN2, AKR1B10, AMPD1, ANKRD30BL, ANP32B, AOC3, AOX1,
AP2A1, AP2B1, AP2S1, APOBEC3F, ARHGAP1, ARHGAP17, ARHGAP26, ARHGAP35, ARPC1B, ATF3, ATF7, ATIC, ATN1, ATP6V0C, ATP8B1, ATXN2L, B4GALT7, BAIAP2L1, BCAM, BCAR3, BCL9L, BICRA, BRD4, BRPF3, BUD31,
C2CD3, CALD1, CALU, CAPN15, CAPZB, CASP2, CAV1, CCNI, CCNK, CD63, CD81, CDC42EP2, CDH11, CDH4, CDK14, CDPF1, CDT1, CEMIP, CEP170B, CEP41, CHCHD2, CHERP, CHMP4B, CHPF, CLCF1,
CLMP, CLU, CMIP, CNOT3, CNOT4, CNTNAP3, COL12A1, COL17A1, COL1A2, COL6A1, COPG2, COPS6, CPT1A, CREB3L2, CREBBP, CRIM1, CRYBG1, CSNK1D, CSNK2A2, CSTA, CTDNEP1, CTNNAL1, CTSB, CTSC, CUL1,
CXXC1, CYB5R3, DENND11, DENND2A, DENND2C, DIAPH1, DLGAP4, DNMBP, DNPEP, DOCK10, DOCK5, DOCK6, DPP9, DSEL, DTX2, DUSP7, DUX4, EEF1A2, EHD2, EIF1, EIF3CL, ELL2, EMP1, EP300, EP400,
EPHB4, EPN1, ETV4, ETV5, EZH2, FAT1, FBRS, FBRSL1, FGF5, FGFRL1, FHL2, FLNA, FMN2, FN1, FN3K, FOSL1, FOXP1, FOXP4, FOXRED2, FSIP2, FST, FTH1, FTL, FUCA1, FUS,
FUT8, GAK, GATA3, GBA1, GCC1, GFPT2, GGT5, GMDS, GNAO1, GNB2, GRINA, GSTK1, HAS3, HCFC1, HCN2, HEG1, HELZ2, HIPK2, HIVEP3, HMCN1, HOMER3, HPCAL1, HPS5, HSPA5, ICOSLG,
IDS, IL17RD, IMPDH1, INF2, ING3, INHBA, IQSEC2, IRX1, ITGA1, ITGA2, ITGA7, ITGB5, ITPRIP, KCNJ14, KDELR1, KDM6B, KLHDC10, KLK1, KMT2A, KMT2B, KMT2D, KRT81, LAMA4, LAMA5, LAMB1,
LAYN, LENG8, LGALS1, LIF, LIMK1, LMTK2, LOXL4, LRFN1, LRFN3, LRGUK, LRP12, LRRC2, LRRC8A, LTBP4, MACF1, MAFB, MAFF, MAMLD1, MAP1LC3B, MAP1S, MAP2K3, MBD6, MBOAT7, MDH2, MED15,
MED25, MEPCE, METTL2B, MGAT4B, MGRN1, MICAL2, MIDN, MLXIP, MMP2, MNX1, MOGAT1, MRPS33, MYADM, MYH9, NAV2, NCOA6, NCOR2, NDUFB2, NEO1, NFATC2, NFIL3, NFKB2, NFYA, NHSL3, NICOL1,
NKX3-1, NPAS2, NPC1, NPC1L1, NPIPB12, NPIPB5, NPRL3, NR1D1, NRCAM, NRP1, NRP2, NT5E, NTM, NUP205, NUP214, NUP62, PABPC1, PACS1, PALLD, PALM2AKAP2, PALMD, PCBP2, PCDH10, PCDH7, PCGF2,
PCSK1, PDE10A, PDLIM7, PEA15, PEG10, PHLDA2, PHLDB2, PIANP, PID1, PIP5K1C, PLA2G15, PLA2G4C, PLAUR, PLBD2, PLD3, PLEC, PLOD3, PLXNA1, PLXNB2, PLXND1, POLE4, POLR2A, POLR2J3, POLR3A, POM121,
POM121C, POTEF, PPDPF, PPP6R1, PRAF2, PRDM2, PRKD2, PRMT2IP, PROSER3, PRR12, PRR14, PRRC2A, PRRX1, PRSS12, PTPN12, PTPN23, PTPRJ, PTPRM, PTTG1IP, PXDN, PXMP2, PYGB, QDPR, RAB43, RABL2B,
RAVER1, RBM28, RELB, RHBDD2, RHEB, RIN3, RINT1, RIPOR1, RNF24, RNF44, RORA, ROS1, RPL26L1, RPRD2, RPS2, RPS21, RPS4Y1, RPS5, S100A10, SAMD4B, SCAF1, SCAF4, SCN5A, SDSL, SEC31A,
SELENON, SERPINB8, SERPINE2, SERTAD1, SETD1A, SETD1B, SHISAL1, SKI, SLC20A1, SLC38A12, SLC3A2, SLC44A2, SLC4A2, SLC67A1, SLC9A1, SLIT2, SLTM, SMDT1, SMG7, SMIM44, SND1, SOCS2, SON, SPACDR, SPDYE16,
SPDYE2, SPDYE2B, SPDYE6, SPRED2, SPRED3, SPRY1, SPRY4, SRCAP, SRGAP1, SRMS, SRP68, SRRM2, SSBP1, STEAP1, STMN3, SUSD2, SYNE1, SYNPO, SYVN1, TAB2, TAF6, TATDN2, TCF7L2, TCN1, TERF2,
TGFB1, TGFBR2, TGOLN2, THBS1, TICAM1, TIMP2, TLN2, TLR4, TMED9, TMPRSS9, TNFRSF21, TNFSF12-TNFSF13, TNPO2, TNPO3, TPM1, TRIM14, TRIM28, TRIM74, TRIP6, TRRAP, TSHZ3, TSPAN2, TSPEAR, TWIST1, TXNIP,
TYMS, UBASH3B, UBL4A, UCP2, UPK3BL1, UPP1, USB1, USP14, UTP4, VCAN, VDR, VGF, VIM, VIT, VOPP1, VWDE, WASF2, WASL, WIZ, XPO4, ZC3HC1, ZFAND2A, ZFAND3, ZFP36L2, ZKSCAN1,
ZMIZ1, ZNF154, ZNF282, ZNF385A, ZNF398, ZNF425, ZNF473, ZNF551, ZNF552, ZNF587, ZNF587B, ZNF611, ZNF628, ZNF721, ZNF746, ZNF786, ZNF800, ZNF808, ZNF814, ZNF865, ZNHIT1, ZSCAN25, ZYX

Down-regulated or lower (438):
ABCC4, ABHD13, ABI1, ACTR3, ADD3, ADH5, AGGF1, AKR1C3, ALDH3A1, ALPK2, AMMECR1, ANK2, ANKRD10, ANP32A, ANP32E, ANXA6, APBB2, AQP4, ARGLU1, ARL4C, ARL5A, ARL5B, ARMC1, ARPP19, ATP5F1A,
ATP5MC2, ATP5MC3, ATP6V1A, B3GNT2, BACE2, BAG2, BCAT1, BMP5, BMPR1B, BNIP2, BPNT2, BTN3A2, BTN3A3, C1GALT1, C21orf91, C5orf15, C5orf24, C8orf88, CALB2, CAPNS1, CASP7, CAVIN1, CBFB, CBX1, CBX3,
CCAR1, CCNG1, CCT3, CCT5, CD2AP, CD9, CDKN1B, CERS4, CFAP97, CFDP1, CHD4, CHD7, CHMP2B, CIAO2A, CLCN3, CLDND1, COL4A5, COMMD2, CPA6, CPOX, CPSF6, CREBZF, CRK, CRYZ, CSNK1A1,
CUEDC1, CUL4A, CXADR, CXCL14, CYCS, DAPK1, DCK, DCP2, DCUN1D4, DDHD2, DDX17, DDX3X, DEK, DEPDC1, DESI2, DGLUCY, DHCR24, DIP2B, DLAT, DNAJA2, DNAJC5, DPYSL3, DYRK2, ECT2, EDIL3,
EEF1A1, EEF1G, EEIG2, EID1, EIF1AX, EIF2S3, EIF3E, EIF4B, EIF4E, ELAPOR2, ELMOD2, ENO1, ENSA, ERH, ETNK1, FADD, FADS2, FAM169A, FDPS, FGF13, FMNL2, FOLR2, FRAT2, FUBP1, FUT5,
FXYD6-FXYD2, FYTTD1, G3BP1, G3BP2, GCLC, GCLM, GHITM, GJA1, GLCE, GLUL, GMFB, GP1BB, GPC6, GPD1L, GPM6A, GRAP2, GRHL3, H1-2, H1-3, H2AC4, H2AZ1, H4C15, HCLS1, HDGFL3, HECA,
HLTF, HMGB1, HMGB2, HMGB3, HMGCR, HMGN4, HMMR, HNRNPA2B1, HNRNPC, HNRNPF, HNRNPH1, HNRNPH2, HNRNPK, HNRNPR, HNRNPU, HOMER1, HPS3, HRCT1, HSD17B4, HSP90AB1, HYDIN, IFITM1, IPO5, ITGAV, ITGB8,
JMY, KCND3, KCNN4, KDM1A, KIAA1586, KITLG, KLF13, KLHDC3, KLHL23, KRR1, KTN1, LBR, LDB2, LDHB, LIMCH1, LIN7C, LOC102724560, LONRF2, LRRC58, LRRC8D, LUC7L3, LYPLA1, MALT1, MAPK6, MARCKS,
MAT2B, MATR3, MB, MBNL1, MBNL2, MCL1, METAP2, MFAP1, MIB1, MLLT11, MOB1A, MOB1B, MPC1, MRFAP1L1, MTDH, MTHFD2, MTURN, MTUS1, MUC15, MYCL, MYEF2, MYOG, MYRIP, MZT1, NAA50,
NACA, NAP1L1, NASP, NDUFS1, NDUFS6, NEDD9, NONO, NRAS, NRTN, NT5C2, NUCKS1, NUDT21, NWD1, OSBPL10, OTUD6B, OXCT1, PABPN1, PAFAH1B1, PAFAH1B2, PBK, PDCL, PDE7A, PDHA1, PDHX, PDPN,
PEBP1, PELI2, PFN2, PGRMC1, PHGDH, PI15, PIPOX, PIR, PJA2, PKM, PLEKHA1, PNISR, PNN, PNRC2, POLR3G, PPIA, PPIP5K2, PPM1G, PPP1CB, PPP1CC, PPP6R3, PRKAR1A, PRPF38B, PRPS2, PRSS35,
PSIP1, PTMA, PTMS, PTPN11, PTPN13, PTPRK, PURA, RAB23, RAB4A, RABGGTB, RAD23B, RADX, RAP2A, RBMS3, RBMX, RBMXL1, RCC2, RFX5, RHOBTB3, RIMKLB, RLBP1, RLIM, RMND5A, RNF13, RNF145,
RNF168, RO60, RORB, RPE, RPL10A, RPL11, RPL14, RPL22, RPL26, RPL37, RPL39L, RPL4, RPL5, RPL7A, RPS3, RRM2B, RSRC1, RUVBL1, S1PR5, SCAMP1, SCHIP1, SCOC, SDC2, SEC22C, SEC62,
SELENBP1, SELENOP, SEPTIN2, SEPTIN6, SEPTIN7, SERBP1, SERPINF1, SERPINF2, SESN3, SET, SFPQ, SH3BGRL, SH3PXD2A, SHF, SINHCAF, SLC15A1, SLC25A46, SLC25A48, SLC26A2, SLC2A12, SLC2A5, SLC47A2, SLC4A1AP, SLC6A6, SLITRK5,
SLTM, SMAD5, SMIM13, SNCAIP, SNRNP48, SNRPD2, SNRPD3, SNX2, SOX2, SOX21, SPAST, SPCS3, SQLE, SREK1, SREK1IP1, SRSF1, SRSF10, SRSF11, SRSF3, SRSF8, SSB, ST13, STARD4, STK24, STON2,
STXBP5, STYX, SUMO2, TAF7, TBCA, TBL1XR1, TBPL1, TCEA1, TCEAL4, TCEAL8, TCF7L2, TDG, TEX101, TEX30, TFAM, TFCP2L1, TGFB2, THBS2, THRA, TIMM17A, TKT, TM4SF1, TM9SF2, TMA16, TMED7,
TMEM165, TMEM167A, TMEM170B, TMT1A, TMTC4, TOMM20, TOP2B, TOX3, TPD52, TPP2, TPRG1, TRA2B, TUBA1A, TUBA1B, TWF1, U2SURP, UBE2D3, UBE2V2, UGGT2, UMAD1, UPRT, UQCRC2, UXT, VDAC1, VMA21,
WDR41, WWTR1, YWHAE, ZCCHC10, ZFAND5, ZFAND6, ZFP3, ZKSCAN2, ZMAT2, ZNF207, ZNF22, ZNF451, ZWINT

Study: GSE131660
